Gene set: Ankylosing Spondylitides C0038013 human GSE11886 sample 202
Species: Homo sapiens
Database: Enrichr library Disease Perturbations from GEO
Study: GSE11886
Set type: genes differentially expressed in disease samples or models against controls
Resource: http://www.ncbi.nlm.nih.gov/geo/

Up-regulated or higher (274):
CALM3, ICAM4, SSBP3-AS1, BRCC3, MAOA, RPS4Y1, KCNE3, NDP, GSDME, WDR18, DNASE2, ZFY-AS1, EOGT, SCG5, KCNJ5-AS1, SULT1A1, IPCEF1, TMEM121B, CD59, TTTY15, CRIP1, ENTHD1, WDR91, MICA, IGFLR1,
CTSK, DNASE2B, PPIC, WAC-AS1, PHYH, TGFBI, G0S2, GPX7, F8A1, NDRG2, ACAD11, CLEC5A, EIF2B2, MCOLN1, RAB42, CD101, TANGO2, ITGA6, ABCC5, THADA, HDHD5, PNMA8A, CCL2, PGM1, DHRS11,
SLC48A1, BLVRB, PAOX, VSIG10L, LOC653513, NR1D2, CA2, CCL4, MRPL43, KDM5D, USP9Y, CXCL3, ZNF667-AS1, CERK, CXCL5, HLA-DRB5, AKR1B1, TRIM32, FAM85A, CLEC10A, ACE, LOC202025, PKIB, PLA2G15, AVPI1,
IGFBP6, FAR2, NEU1, TMEM45B, LOC100507281, TPD52L1, POLE4, SEMG1, XK, CHIT1, ABHD4, TPGS2, CYTL1, CDA, PRADC1, PYGL, DOCK11, AICDA, LOC285181, PRXL2B, SERPINB9P1, AMDHD1, STING1, DOK2, PAPSS2,
WDR45, GAS2L3, CHMP4C, LINC01282, SIGLEC17P, KCNK6, H4C3, ENPP2, BLTP2, PAN2, LY6G5C, BCL11A, OGDH, MT1M, HOXA5, IGFBP7, CIRSR, HS3ST2, MELTF, SLC12A8, SPESP1, TXLNGY, ANKRD20A9P, CCL18, PHACTR4,
ANKRD36B, RAB7B, ZBED3-AS1, TDRD3, TPTEP1, ASRGL1, RGS20, YPEL4, RNF128, PTGS1, LOC220729, VSIG4, NUDT1, MT1E, RAI14, CPE, JAML, DDX43, MARCO, SULT1C2, AP5B1, ADCY3, PIP5K1B, CD1A, MLPH,
SLC36A1, CD163, AHRR, RCAN1, NMRK2, G6PD, MICB, DTX4, PI4K2A, SRPX, PPBP, STARD9, LOC100505564, SLC16A14, TP53I3, ANXA6, DEXI, PRKAB1, LIAT1, HTRA4, PLD1, TNFSF9, TCHH, F13A1, SULT1A2,
NCKAP1L, PNPLA6, C3AR1, DENND2B, POMZP3, FN3KRP, FIS1, LOC100505584, ID3, UTS2, SPATA20, DNAAF9, EIF1AY, TIMP1, ZZZ3, ABAT, DDX3Y, KCNAB2, RMI2, CRYL1, AFAP1L1, VNN1, JAKMIP2-AS1, MRGPRF, TTC3,
MRPL48, LOC158402, ZBED3, GAL, SLC6A16, THBD, MAGED1, RETSAT, PLAU, HTRA1, NUDT16L2P, INPP5A, ST6GAL1, RAB38, NRCAM, EMP3, NQO1, PAQR5, SLC18B1, DDAH2, COL24A1, RAB30-DT, AKR1C3, MRC2, CCNA1,
KBTBD3, PRKXP1, IDH2, VWA8, WLS, ACCS, PTGFRN, OTOA, HPGDS, HLA-DRB4, IL1R2, TEX14, GPR183, GPAT2, PLEKHA1, NBPF3, DEPDC7, KANSL1-AS1, MIR570HG, ANKRD20A2P, SLC39A4, PVALB, ACACB, RPS6KL1, ACTMAP,
NCR3LG1, PPP5D1P, FAHD1, TMEM158, CDKAL1, CCL3, ADI1, CD1C, PPP1R14C, KCNJ5, ACOT2, GSTT1, SUSD1, LOC286367, LY86, CDH1, CNRIP1, NAGPA, ZBTB9, HTATSF1P2, LOC285074, LINC00520, OTUB2, APOOL

Down-regulated or lower (326):
ICAM1, SLFN12, PSMB9, ZNF22-AS1, IFI6, GBP1, CD8A, EFCAB7, KIAA1210, CXCL13, APOL3, LOC100510495, IFITM2, C7orf57, GIMAP2, LGALS3BP, PDE2A, BTG1, APOBEC3B, LRP12, GZMA, CTLA4, GJB2, KLRC1, IL2RB,
IL32, TAP1, SOD2, TRIM22, KDR, HCAR3, PSME2, IL21R, HMGN2P46, CTSH, FCGR2C, ITM2A, BCL11B, ITGAV, IFIT2, TMEM176A, SCRN1, C1RL, TRIM48, SLC7A11, ADAMDEC1, TXNIP, LOC645984, XAF1, IRF2,
TAF1A, HCG26, CCND1, CXCL10, SAMD9L, PCOLCE2, TRAJ17, SCN5A, LOC100131564, ENPP4, TIGIT, LOC100133583, TRAC, MAP3K1, TMEM176B, GBP5, GIMAP4, PALM2AKAP2, RMDN3, TBX21, IFIT3, LOC100505656, LOC100510649, TNFAIP8, ARMCX2,
GAGE8, PRG2, COXFA4L3, GIMAP6, CD96, DDIT4, CLIC3, IL18R1, GZMB, CD3D, BATF2, NUPR1, GVINP1, LYSMD2, SNORD89, NINL, SERPINE2, DUSP4, IL15, UBD, CCL20, MSR1, TMEM156, APOL6, BTLA,
ZBED2, NFE2L3, TGFBR3, CYP4F22, FZD7, TM4SF1, TMCC3, MUCL1, KCNJ2, IL2RA, LOC100286909, SLC51B, LOC642236, SLC39A10, SNORA71B, TNFSF10, AOC1, IRF1, C1QB, LRRK2, TNFAIP6, PRSS21, TMEM45A, NLRC5, TMTC1,
TRIM69, CD200, PTX3, LOC285628, CD226, PDZRN4, CCR7, KLRF1, CMPK2, PLAAT4, AOAH, LINC00158, LY75, XCL1, KLRB1, MMP7, STAT1, FCRLA, SETBP1, S100P, PLTP, C3, LIMS2, BEX1, MARCKSL1,
MARCKS, SLC9A9, KCNS1, GZMK, NT5C3B, PTPRCAP, SELL, NLRC3, ICOS, GBP4, SP140, LOC100506922, SLC22A4, CALHM6, APOC2, ITK, PSTPIP2, IFITM1, CTNNB1, NABP1, IL15RA, EGR3, CCDC185, IGFL2, BIRC7,
SEMA4D, LIPG, ICAM2, ENC1, LOC100507487, TLR3, LOC100509639, LYZ, PLS1, ETS1, S100A8, PRF1, CXCL9, SAR1A, SLC1A2, IRF9, CLK1, PAX8-AS1, CDC42-IT1, PPP1R16B, WFDC21P, DYSF, TMEM52B, SLC2A14, OLR1,
ADD3, FAM47E, DDIT4L, TNFRSF9, TRAT1, HSPA6, JUP, ATP8B2, TNFSF13B, SLC2A3, AIM2, CRIM1, SLC2A6, NELL2, FCGR3A, GPR171, DDX60, PRKAR2B, MSANTD2, ARRDC3, EGLN3, AP1M2, CD274, MMP10, LOC100132891,
KANK4, EPSTI1, LCK, IDO1, PCSK5, SERPING1, MISO1, TRAF1, NT5C3A, GIMAP7, MIR155HG, NKG7, SEL1L2, LOC100131993, SH2D1A, SERPINB9, GJB6, COLQ, MYO1G, HACE1, IL7R, FCGR2A, CCL5, LBR, ZNF880,
ADGRE3, ZNF532, CD3E, DSP, PCDHB9, INHBA, P2RX7, CD69, CENPK, CYP27B1, LOC100507286, STX11, GCH1, SCT, XCL2, PLA2G3, RSAD2, MEP1A, APOL1, MARCHF11, HOMER1, CHST2, BCL2L11, IFITM3, KLF10,
TNFAIP3, ADM, TRIM31, LAMP3, CD27, OPTN, FBXL2, SLC5A3, SRGAP2C, IFNG, GPR160, GNGT2, PRPF39, BIRC3, CLEC2B, FCGR3B, EOMES, TMT1B, XIST, C1S, USP30-AS1, PMCH, GBP3, VMP1, ZNF702P,
LRGUK, LOC283788, ERAP2, NCF1C, NFKBIZ, ABCG1, RSPO3, CLVS1, CCL17, LOC389834, HLA-DQB1, RFLNB, PPP1R17, RTP4, GATA3, SRSF6, SORBS1, VCAM1, ZSCAN31, CD2, TTC39B, HOXB2, TRBC1, SPON2, SLITRK4,
MMP8
